Set: BRD-K69840642_HDAC6 inhibitor ISOX_THP1_6.0_h_10.0_um
Species: Homo sapiens
Database: Harmonizome dataset LINCS L1000 CMAP Signatures of Differentially Expressed Genes for Small Molecules
Set type: small molecule perturbation
Association: gene-small molecule associations by differential expression of gene following small molecule perturbation
Measurement: gene expression by L1000 assay

Increased expression (177):
1060P11.3, AAMDC, ADD3, ADRB2, ANKRD46, APP, ARHGAP29, ARL3, ARMCX2, ASMTL, ATF3, ATP1B1, ATP6V1D, BBX, BNIP3L, BTG2, CAP2, CCL4, CCNG2, CD24, CD40, CD47, CD55, CDKN1A, CEACAM5,
CEACAM6, CETN2, CGA, CGRRF1, CLDN10, CLDN3, CLIC4, CORO1C, CPNE3, CREM, CSRP1, DCTN3, DDX24, DHCR7, DLX2, DNAJB1, DNAJC6, DPYSL2, DSTN, DYRK3, ECHDC3, EEF1A2, EFHD1, EGR1, ENPP1,
EPHX1, EZR, FCGBP, FCHO1, FHL1, FOSB, G6PD, GADD45B, GCH1, GLRX, GM2A, GNG12, GPX3, GREM1, H1-2, HERPUD1, HES1, HK1, HMGCR, HMGCS1, HMOX1, HSPA6, IDI1, IER3, IFI27,
IFI30, IFI6, IFT57, IGFBP5, IL17RB, IL1B, INSIG1, ITM2A, ITM2C, JUN, KCTD12, LGALS1, LGALS3, LGALS3BP, LIMA1, LPIN1, MAP7, ME1, MKNK1, MLF1, MPZL1, MSMO1, MTUS1, MYO6, NEU1,
NIT1, NME7, NPC1, NPTX2, NQO1, NQO2, NR4A2, NSDHL, NXN, PALLD, PAPSS2, PDP1, PEG10, PFKFB3, PHKG2, PLA2G15, PLAAT3, PLAT, PLAU, PLD3, PLPBP, PLS1, PNMA2, POLB, POLR2L,
PRKACB, PROM1, PTPN1, PXDN, QPCT, RAB11FIP1, RABAC1, RAP2A, RGS2, RRAGC, RRBP1, RTN2, RYBP, SAMD4A, SCD, SCGB2A2, SCPEP1, SDC4, SERPINB9, SERPINE2, SESN1, SIK1, SLC1A1, SNTB2, SOX9,
SPAG9, SPINK2, SPON1, SQLE, SST, STX1A, STXBP1, SWAP70, SYNM, TFF1, TIPARP, TMEM41B, TOB1, TPD52, TPD52L1, TPMT, TSPAN13, TUBA1A, TUBB2A, TUFT1, UGCG, UNC13B, USP6NL, VCL, WIPI1,
WLS, ZNF331

Decreased expression (118):
- RPL31 (ribosomal protein L31)
- CREBZF (CREB/ATF bZIP transcription factor)
- UBE2C (ubiquitin conjugating enzyme E2 C)
- RCN1 (reticulocalbin 1)
- XPOT (exportin for tRNA)
- ECPAS (Ecm29 proteasome adaptor and scaffold)
- SPARC (secreted protein acidic and cysteine rich)
- HMGB2 (high mobility group box 2)
- CLEC11A (C-type lectin domain containing 11A)
- ZNF430 (zinc finger protein 430)
- UFC1 (ubiquitin-fold modifier conjugating enzyme 1)
- SLC19A1 (solute carrier family 19 member 1)
- NME4 (NME/NM23 nucleoside diphosphate kinase 4)
- ZNF586 (zinc finger protein 586)
- N4BP2L2 (NEDD4 binding protein 2 like 2)
- TRIM13 (tripartite motif containing 13)
- SINHCAF (SIN3-HDAC complex associated factor)
- AKAP8 (A-kinase anchoring protein 8)
- STEAP3 (STEAP3 metalloreductase)
- BCL2 (BCL2 apoptosis regulator)
- PLK1 (polo like kinase 1)
- CEBPD (CCAAT enhancer binding protein delta)
- SNRPE (small nuclear ribonucleoprotein polypeptide E)
- SPAG7 (sperm associated antigen 7)
- HDGF (heparin binding growth factor)
- IRAK1 (interleukin 1 receptor associated kinase 1)
- UQCRFS1 (ubiquinol-cytochrome c reductase, Rieske iron-sulfur polypeptide 1)
- LPL (lipoprotein lipase)
- ACSL5 (acyl-CoA synthetase long chain family member 5)
- ATF1 (activating transcription factor 1)
- IRS2 (insulin receptor substrate 2)
- PTBP1 (polypyrimidine tract binding protein 1)
- SYNE3 (spectrin repeat containing nuclear envelope family member 3)
- QKI (QKI, KH domain containing RNA binding)
- MYC (MYC proto-oncogene, bHLH transcription factor)
- HNRNPDL (heterogeneous nuclear ribonucleoprotein D like)
- LYZ (lysozyme)
- ARID1A (AT-rich interaction domain 1A)
- MKI67 (marker of proliferation Ki-67)
- STAG2 (STAG2 cohesin complex component)
- CXCL12 (C-X-C motif chemokine ligand 12)
- JADE2 (jade family PHD finger 2)
- ADI1 (acireductone dioxygenase 1)
- RBMX (RNA binding motif protein X-linked)
- TCF3 (transcription factor 3)
- ZNF551 (zinc finger protein 551)
- GSAP (gamma-secretase activating protein)
- ZNF274 (zinc finger protein 274)
- IL7R (interleukin 7 receptor)
- UBE2E1 (ubiquitin conjugating enzyme E2 E1)
- KRT6A (keratin 6A)
- BCLAF1 (BCL2 associated transcription factor 1)
- GSTO1 (glutathione S-transferase omega 1)
- MSL1 (MSL complex subunit 1)
- C6orf62 (chromosome 6 open reading frame 62)
- CES1 (carboxylesterase 1)
- CD58 (CD58 molecule)
- SUN2 (Sad1 and UNC84 domain containing 2)
- COCH (cochlin)
- GUSBP3 (GUSB pseudogene 3)
- SRSF8 (serine and arginine rich splicing factor 8)
- CD36 (CD36 molecule (CD36 blood group))
- AZU1 (azurocidin 1)
- NSMAF (neutral sphingomyelinase activation associated factor)
- ADNP (activity dependent neuroprotector homeobox)
- USP34 (ubiquitin specific peptidase 34)
- RAD23B (RAD23 nucleotide excision repair protein B)
- TGOLN2 (trans-golgi network protein 2)
- PHF2 (PHD finger protein 2)
- DCTD (dCMP deaminase)
- CLPX (caseinolytic mitochondrial matrix peptidase chaperone subunit X)
- FKBP11 (FKBP prolyl isomerase 11)
- CCNA2 (cyclin A2)
- UBE2E3 (ubiquitin conjugating enzyme E2 E3)
- TLK2 (tousled like kinase 2)
- PATZ1 (POZ/BTB and AT hook containing zinc finger 1)
- BEX1 (brain expressed X-linked 1)
- ANPEP (alanyl aminopeptidase, membrane)
- ELANE (elastase, neutrophil expressed)
- MYB (MYB proto-oncogene, transcription factor)
- IL6R (interleukin 6 receptor)
- MYO1F (myosin IF)
- DKK1 (dickkopf Wnt signaling pathway inhibitor 1)
- TIMM13 (translocase of inner mitochondrial membrane 13)
- MEPCE (methylphosphate capping enzyme)
- NUP62 (nucleoporin 62)
- SLC7A1 (solute carrier family 7 member 1)
- REPIN1 (replication initiator 1)
- OBSL1 (obscurin like cytoskeletal adaptor 1)
- NID1 (nidogen 1)
- HAL (histidine ammonia-lyase)
- SMYD2 (SET and MYND domain containing 2)
- ANP32B (acidic nuclear phosphoprotein 32 family member B)
- ZHX2 (zinc fingers and homeoboxes 2)
- RBM3 (RNA binding motif protein 3)
- CTPS1 (CTP synthase 1)
- HNRNPD (heterogeneous nuclear ribonucleoprotein D)
- TNS3 (tensin 3)
- CCL19 (C-C motif chemokine ligand 19)
- NAXD (NAD(P)HX dehydratase)
- HOMER3 (homer scaffold protein 3)
- ZNF91 (zinc finger protein 91)
- SPR (sepiapterin reductase)
- OGFOD3 (2-oxoglutarate and iron dependent oxygenase domain containing 3)
- PTPN6 (protein tyrosine phosphatase non-receptor type 6)
- PON2 (paraoxonase 2)
- KEAP1 (kelch like ECH associated protein 1)
- ATF5 (activating transcription factor 5)
- TRIP6 (thyroid hormone receptor interactor 6)
- ZDHHC6 (zDHHC palmitoyltransferase 6)
- NETO2 (neuropilin and tolloid like 2)
- CSTA (cystatin A)
- SUV39H1 (SUV39H1 histone lysine methyltransferase)
- GATAD1 (GATA zinc finger domain containing 1)
- CYC1 (cytochrome c1)
- CSK (C-terminal Src kinase)
- GBE1 (1,4-alpha-glucan branching enzyme 1)
- ELF1 (E74 like ETS transcription factor 1)
